Organism: Homo sapiens
Source: Enrichr library LINCS L1000 Chem Pert
Set type: genes differentially expressed after treatment with a drug or compound
Resource: https://clue.io/

Up-regulated or higher (34):
ADAMTS5, AGTR1, ALDH1A2, ALDH2, APOD, CNPY3, CRYAB, EFEMP1, EPB41L2, FBN2, FBXO9, GATM, GJA1, HBB, HBD, HBEGF, HOXC10, HPGD, ID4, IFI44L, IFI6, IGHD, IGKV4-1, INHBB, IRF8,
LIMA1, MACF1, MINDY1, MYL9, NOVA1, RGS2, TNFAIP8, TXNIP, TYMS

Down-regulated or lower (37):
- AMIGO2 (adhesion molecule with Ig like domain 2)
- ID1 (inhibitor of DNA binding 1)
- PMM2 (phosphomannomutase 2)
- DPYSL3 (dihydropyrimidinase like 3)
- IFI16 (interferon gamma inducible protein 16)
- CCND1 (cyclin D1)
- CADM1 (cell adhesion molecule 1)
- UBE2E3 (ubiquitin conjugating enzyme E2 E3)
- ELK3 (ETS transcription factor ELK3)
- DMTF1 (cyclin D binding myb like transcription factor 1)
- DKK3 (dickkopf Wnt signaling pathway inhibitor 3)
- MICAL2 (microtubule associated monooxygenase, calponin and LIM domain containing 2)
- KRT18 (keratin 18)
- SCGB2A1 (secretoglobin family 2A member 1)
- EHD3 (EH domain containing 3)
- RGS5 (regulator of G protein signaling 5)
- FZD6 (frizzled class receptor 6)
- SCGB1D2 (secretoglobin family 1D member 2)
- CD9 (CD9 molecule)
- MBP (myelin basic protein)
- PPIB (peptidylprolyl isomerase B)
- CYB561 (cytochrome b561)
- PODXL (podocalyxin like)
- TEX10 (testis expressed 10)
- CDH3 (cadherin 3)
- RB1CC1 (RB1 inducible coiled-coil 1)
- ELF5 (E74 like ETS transcription factor 5)
- THBS2 (thrombospondin 2)
- COL10A1 (collagen type X alpha 1 chain)
- GNAS (GNAS complex locus)
- GALNT14 (polypeptide N-acetylgalactosaminyltransferase 14)
- KRT19 (keratin 19)
- TFAP2B (transcription factor AP-2 beta)
- ADD3 (adducin 3)
- AZIN1 (antizyme inhibitor 1)
- NLGN4X (neuroligin 4 X-linked)
- TCF7L2 (transcription factor 7 like 2)

Gene list: LJP008 HT29 24H-GSK-J2-0.12
